# Cell-Type-Specific Methylomes Profiled Ultralow-Input GSE88716 3

Organism: Mus musculus
Source: Enrichr library RNAseq Automatic GEO Signatures Mouse
Set type: genes differentially expressed between conditions of a GEO RNA-seq study

Up-regulated or higher (250):
Med13l, Ppip5k1, Pkd1l3, Rnpc3, Psme4, Ndst3, Gpc6, Herc1, Fkbp5, Arhgef18, Dlg2, Pkd1, Lgi3, Ralgapa1, Zfp507, Usf3, Atm, Col12a1, Acvrl1, Prpf40b, Naaladl2, Hsf1, Adgrl2, Grb7, Slc38a11,
Cdkl2, Pex6, Slf2, Mcf2l, Zfc3h1, Hjurp, Zfp866, Rnf112, Nav2, Pltp, Map3k3, Tsc2, Plxna2, Nsmaf, Abcd4, Hba-a1, Zfp871, Fgfr3, Col24a1, Vps13c, Sppl2a, Itch, Gm16209, Akap13, Icmt,
Zfp125, Pla2g3, Snapc4, Tarbp2, Wdr90, Ndrg1, Slitrk3, Entrep3, Plxna1, Tubgcp6, Stard9, Eef2k, Eml6, Unkl, Dmd, Cntn2, Snurf, 4930590J08Rik, Magi2, Bbs1, Fhip2b, Rexo1, Ldlr, Dcbld2, Stk35,
Exoc4, Zfp760, Lrrc45, Phka2, Tmem181a, Kdm5d, Extl3, Fnbp1l, Erc2, Slc75a1, BC068281, Ift172, Zfp442, Tbx3, Ikbkb, Zfp1007, Acap2, Col6a2, Cabin1, Piezo1, Rcsd1, Bmal2, Rccd1, Kcna1, Nos1ap,
Chrd, Ppp2r3a, Zfp532, Fan1, Myo1g, Scml4, Hbb-bs, Tmtc1, Ppp6r1, Pcdh1, Dennd4a, Ncam2, Nfya, Hba-a2, Bicd2, Ppip5k2, Pan2, Ly6c1, Dcp1a, Itga7, Ly6a, Atxn2l, Csmd1, Arrdc2, Clcn2,
Zbtb16, Gm13991, Fam98a, Ackr4, Pou2f1, Usp54, Stx17, Cep95, GM9864, Dnah14, Abca7, Gm15725, Bltp1, Sptbn2, Scai, Srrm3, Phka1, Abcc1, Apc2, Fam227a, Cux1, Agrn, Hspb1, Cacna1c, Unc80,
Zzef1, Adipor2, Ppp1r16b, Mroh1, Frmpd4, Vps13b, Arfgef3, Hcn3, Zfp692, Col20a1, Fnbp4, Ramp2, Osbp2, Cdk3, Dock9, Sult1a1, H2-M5, Zbtb26, Rnpepl1, Col11a1, Ocrl, Slc1a6, Safb2, Hbb-bt, Pcnx3,
Nsun7, Togaram1, Hif3a, Clic5, Grin2a, Dvl1, Kalrn, Plec, Mast4, Thrb, Atp10d, Sdk2, Pla2g4e, Myo5c, Clstn2, P3h3, Naa11, Slc7a1, Gprin3, Ovgp1, Vps13a, Zfr2, Frmd5, Peg3, Adamts17,
Arhgap32, Sipa1l1, Pnpla6, Chmp4c, Garre1, Grin1, Mdm4, Clcnka, Inpp5d, Dnah6, Arhgap4, Fcsk, Cep135, Plxna4, Ankub1, Flt1, Lrp8, Iqgap1, Lmo7, Tmem72, Cfap54, Rapgef3, Kcnh7, D630045J12Rik, Rbl2,
Osbpl3, Rgl2, Cnot3, Zfp273, Akap8l, Stac2, Lrp1b, Scube1, Ralgps1, 5830417I10Rik, Pxk, Ap5z1, Celsr3, Map1a, Uty, Syn3, Dtnb, Stxbp5l, Lyst, Pxdn, Stk11ip, Stard13, Col4a2, Rpap1, Flt3

Down-regulated or lower (250):
Anxa5 Tom1l1 Slbp Serpine2 H2-Ab1 Mrpl19 Emc2 Rbp4 Polr2d Cdh15 Ppie Nme1 Cideb Eif1a Mrpl50 Nppc Pin4-ps Cenps Zcchc17 Ngb Fos Park7 Arl8a Rnd3 Cd63 Nagk
Bdnf Pygl C1qb Cfap298 Grsf1 Erhrt-ps Pno1 Dapp1 Eif3g Rab5if Utp3 Vcp Cinp Hes6 Ppp2cb Pmm1 Cox6b2 Dusp1 Mrpl28 Acadm Aamp Dad1 Srp54b Ranbp1 Cnpy2
Sycp3 Tmem147 Hsd11b1 Hmgb3 Grwd1 Tm2d1 Prkra Psmb3 Ssna1 Sst BC031181 Tmem114 Cryz Snx6 Ssr2 Ccl17 Mdh2 Neu4 Alad Lyar H3f3b Ncf4 Scg5 Ccn1 Ints12
Hmgcs2 Mapre1 Nipsnap3b Hsd17b10 Tubb6 Dnttip2 Sbds Tmem100 Gpbp1 Cnn3 Ubb-ps Lat2 Ik Wdr18 Skic8 Fbln7 Dnajc8 Tbcb Ldhb Psmc3 Thumpd1 Gm7666 Hexim1 Rnf149 Oat
Selenok Ndufaf1 Spg21 Cnbp Arxes1 Nsrp1 Pnp Ccs Impact Gpkow Fcgr3 Dusp6 H2-Aa Cwc27 Sec11c Efna2 Arhgdib Timm17a Ngrn Psmb6 Faim Ciart Dcn Crcp Hpcal1
Kpna2rt MARC2 Eno1b Maob Lyz2 Pccb Aga Ptn Copz2 Cmtm6 Nsfl1c Gmfg Il33 Rheb Strap Ubb Adk H2-DMa Dhrs3 Rps19bp1 Egr2 Cacybp Slc30a10 Chi3l1 Tnmd
Ptges2 Grp Aimp2 Serpinb1a Pnma1 Alkal2 Mdk Sde2 Dmac2l Uchl3 Sdhb Hmgcl Slc13a4 Opalin Avpi1 Atxn7l3b Chmp2a Psme3ip1 Myh7 Trmt10c Plb1 Klhl6 Ctss Tpm3 Rnf113a1
Acat1 Tmem218 Gm6565 Prxl2a Nxt2 Dek Hdhd2 Ighm Prss56 Pla2g7 Vhl Cndp2 Hsbp1 Gcat Rbm7 Ly6g6e Sash3 Penk Aurkaip1 Gm8797 Ctso Fez2 Idh1 Psmd4 Chd1
Fkbp3 Sfrp2 Septin5 Pin1 Tsfm Selenos Clybl Gm10182 Cetn2 Ttc1 Thrsp Txndc9 Atraid Hnrnpa1 Sap18b Akr1b1 Nek6 Gsr Plin2 Psme3 Amn Ccdc43 Sumo1 Zcchc12 Amz1
Arf6 Med7 Serping1 Tsn Qng1 Hint2 Nubp2 Thoc3 Resp18 Slc39a11 Ccdc124 Nsmce1 Med10 Mrm3 Gap43 Dnajc19 Stoml2 Malsu1 Exosc7 Gadd45g Prmt1 Tlcd2 Rnps1 Mrpl33

Study: GSE88716
